Genes With A Decrease Of SUZ12 Binding In Their Promoter Regions In Corpus Callosum Of BN Vs WT Mice PMID31015293
Homo sapiens, Enrichr library HDSigDB Human 2021

Study: PMID:31015293
Set type: gene signatures collected for Huntington's disease research
Resource: https://www.hdinhd.org/

Genes (555):
ABCC6, ABHD15, ABL1, ABLIM1, ACAA1, ACOX2, ACRBP, ACSBG1, ACSF2, ACSM5, ACTR10, ADAMTS2, AFAP1, AFTPH, AGBL2, AGTPBP1, AIFM2, AKIRIN1, ALDH1L1, ALDH1L2, ALDH3B1, ALDH3B2, ANK2, ANKFN1, ANKFY1,
ANKRD34B, ANPEP, ANTXR1, APOL1, APOL2, APOL3, APOL4, ARHGAP40, ATF3, ATP13A2, ATPSCKMT, AXL, B3GALT5, BCAR3, BCAS1, BCL2L10, BCL3, BEGAIN, BEST1, BFSP1, BNIP1, BNIP3L, BNIP5, BORCS7, BRD3,
BRSK1, C8A, CACNA2D2, CACNA2D4, CAMK1, CAMKK2, CAPN9, CATIP, CATSPERT, CBS, CCDC121, CCDC141, CCDC33, CCDC40, CCDC8, CCDC88A, CCNB1, CCSER2, CCT2, CCT5, CD209, CD244, CD27, CD55, CDH13,
CDH22, CDH23, CDK19, CELSR3, CHD5, CHEK2, CLDN34, CLEC16A, CLINT1, CLPTM1L, CMKLR1, CNGA3, COBL, COG7, COLQ, COQ5, CPNE5, CPXM2, CRACDL, CRISPLD2, CSMD2, CSPP1, CTAGE1, CTAGE15, CTAGE4,
CTAGE6, CTAGE8, CTAGE9, CUL2, CYP2C18, CYP2C19, CYP2C9, CYP2D6, CYP2D7, CYP3A43, CYP3A5, CYP4B1, DAAM2, DAO, DBH, DCDC2C, DCST1, DDC, DHTKD1, DISC1, DMBX1, DNAAF10, DNAI2, DNASE1L3, DNER,
DOLK, DPY19L3, DPYSL4, DRAXIN, DRD3, DRP2, DUS2, E2F7, EFTUD2, ELMO1, ENDOU, ENPP7, ENTPD7, EPHA3, EPHB2, EPHX4, EREG, ERGIC1, ERGIC2, ERN2, ERO1B, ESR1, EYA2, FAAH, FABP12,
FAM149A, FAM184A, FAM221A, FAM240A, FAM81A, FBF1, FCGBP, FGD2, FGF7, FGGY, FHAD1, FKBP5, FOCAD, FREM2, FTL, FXYD1, FXYD7, G6PC1, GAA, GALNT6, GAREM2, GAS7, GDF2, GGT1, GGT2P,
GGT3P, GGTLC1, GGTLC2, GGTLC3, GLS2, GMFG, GMNC, GNA15, GNG2, GRAMD1A, GRB7, GRIN1, GRM4, HABP2, HAP1, HAPLN3, HBA1, HBA2, HBQ1, HEBP1, HHAT, HIGD1B, HIPK3, HIVEP3, HNF1A,
HRH1, HS1BP3, HYDIN, IFFO2, IGF2, IGF2BP2, IGHG1, IGHG2, IGHG3, IGHG4, IGHV1-18, IGHV1-2, IGHV1-24, IGHV1-3, IGHV1-38-4, IGHV1-45, IGHV1-46, IGHV1-58, IGHV1-69, IGHV1-69-2, IGHV1-69D, IGHV1-8, IGHV1OR15-1, IGHV1OR15-9, IGHV1OR21-1,
IGSF8, IL13, IL15RA, IL17C, IL17RA, IL20, INPP4B, INPP5K, INSC, IRAG2, ITGA3, ITGA4, ITGB2, ITGB3, ITLN1, ITLN2, JAZF1, KBTBD7, KCNAB2, KCNC1, KCNG1, KCNK2, KCNMA1, KCNN4, KCNS2,
KCTD3, KIAA1549L, KIAA2012, KIRREL2, KLHDC8A, KLHL18, KLHL5, KLK13, KLK5, KRT72, KRT78, KRT9, KRTAP12-2, KRTAP12-3, LAPTM5, LCN10, LDC1P, LEFTY1, LEFTY2, LIME1, LIX1L, LMAN1, LMF1, LMNA, LMNTD1,
LONRF2, LPCAT2, LPO, LRFN3, LRIT3, LRP1, LRPPRC, LRRC1, LRRC47, LRRC58, LRRFIP2, LSP1, LTB4R, LTB4R2, LTBR, MAD2L2, MAST1, MBL1P, MDGA1, MEIS3, MEIS3P1, MEIS3P2, MEPE, MET, MFGE8,
MIA2, MIGA1, MINAR2, MIR376A1, MIR376B, MIR376C, MIR491, MIR495, MIR543, MIR598, MIR654, MIR802, MNDA, MRAS, MRGPRD, MRGPRG, MROH1, MRPL58, MRPS12, MSC, MUC17, MUC3A, MUC3B, MYL3, MYO10,
MYOM2, N4BP3, NAAA, NAE1, NDFIP2, NDUFA10, NFIX, NGEF, NHEJ1, NOC3L, NOL4L, NOMO1, NOMO2, NOMO3, NOS1, NOSTRIN, NPLOC4, NPY4R, NPY4R2, NR3C2, NR5A2, NRXN1, NUDCD3, NUP188, NWD1,
OAS2, OAS3, OR10G3, OR52N4, OR7C1, OR7C2, OR8J2, OR8J3, OSMR, OTOP2, PABPC1L, PANK1, PARD3, PARP4, PAX5, PCDHGA8, PCNX2, PDE11A, PDE1A, PDE2A, PDE7B, PECAM1, PHACTR3, PHF24, PI4KA,
PIWIL4, PLCB4, PLCD4, PLEKHA2, PLK5, PLPPR5, PML, PNMA8C, PNPLA7, POLR2B, PON1, POR, POU2F2, POU6F1, PPP1R14C, PPP1R42, PPP2R5A, PRAP1, PRCD, PRKAR2A, PTPA, PTPN11, PTPRN, PTPRN2, PYHIN1,
PZP, RAB12, RAB44, RABGEF1, RALGDS, RHCG, RIPOR3, RMC1, RPS27, S100Z, SACS, SAMD3, SARS2, SBK2, SBK3, SC5D, SCAMP1, SEC14L4, SENP5, SEPTIN9, SERPINB1, SEZ6L2, SFTPB, SGCE, SGK1,
SGSM1, SH3BGR, SH3GLB2, SHISAL1, SIGIRR, SIGLEC10, SIGLEC11, SIGLEC14, SIGLEC16, SIGLEC5, SIPA1L3, SKAP1, SLC10A2, SLC10A7, SLC11A1, SLC16A9, SLC23A1, SLC25A30, SLC26A3, SLC26A5, SLC30A10, SLC39A14, SLC44A5, SLC4A10, SLC4A8,
SLC6A12, SLC8B1, SLCO2A1, SLCO3A1, SLCO5A1, SLFN12, SLFN12L, SMIM1, SMURF1, SNX10, SORCS2, SP100, SP110, SP140, SP140L, SP6, SPACDR, SPATA1, SPATA31D1, SPINK2, SRA1, SREK1, SRRM3, SSBP2, STAU2,
STIM1, STMND1, SUGP2, SULT2B1, SUN1, SVOP, SYK, SYNPO2, TACC2, TACO1, TANGO2, TAS1R2, TBC1D24, TCF7L1, TCL1B, TDRP, TENM4, TFAM, TFEC, TG, TGM4, THBS2, TIMM10B, TIMP2, TMEM115,
TMEM125, TMEM144, TMEM182, TMEM229A, TMEM267, TMEM270, TMEM44, TMEM63A, TMEM74B, TMEM87B, TMT1A, TNNT3, TNS1, TOGARAM2, TOMM7, TP73, TPD52, TRIM62, TRMT10B, TRPM1, TSPAN10, TTLL11, TUBG1, TUBGCP3, TULP4,
UGT1A6, ULK4, UNC13B, UNC93B1, UOX, UPP2, USH2A, USP30, VAT1L, VDR, VPS36, VPS37B, VPS37D, VWA3A, VWA5B1, WFDC11, WIPF3, WNT10A, WSB2, WSCD2, ZBTB46, ZC3H7A, ZDHHC4, ZEB1, ZGPAT,
ZMAT4, ZMYND12, ZNF18, ZNF268, ZNF484
